Gene list: BRD-K20742498_RS 39604 hydrochloride_VCAP_6.0_h_10.0_um
Species: Homo sapiens
Database: Harmonizome dataset LINCS L1000 CMAP Signatures of Differentially Expressed Genes for Small Molecules
Set type: small molecule perturbation
Association: gene-small molecule associations by differential expression of gene following small molecule perturbation
Measurement: gene expression by L1000 assay

Increased expression (51):
1060P11.3, ACAT2, ACLY, ALOX5AP, ANKRD10, ANXA3, ARMCX1, CA1, CAPN2, CD46, CDK6, CDKN1A, CEACAM1, CYP51A1, DHCR7, DNAJB9, ELOVL5, ELOVL6, FADS1, FADS2, FBN2, FDFT1, FDPS, FGFBP1, FLNA,
GCH1, GLRX, HMGCR, HMGCS1, HSD17B12, IDI1, IGF2BP3, IL32, INSIG1, INSM1, IRS2, JUND, LDLR, LGALS1, LSS, MEIS1, MMP7, MSMO1, MYO6, NSDHL, OAZ1, SC5D, SCD, SQLE, TNFSF10,
VLDLR

Decreased expression (22):
AKR1B10 AQP3 BAMBI BDH1 CHL1 CSGALNACT1 F2RL1 FABP5 HLA-DQA1 HLA-DQB1 LXN MRPL58 MRPS7 NID2 NOP16 NUP85 PDGFRA RARRES1 RIOX2 STEAP1 VWF ZBTB16
